Organism: Homo sapiens
Source: Harmonizome dataset CM4AI KOLF21J CRISPRi Gene Perturbation Atlas
Set type: gene perturbation
Association: gene-gene perturbation associations by differential expression of gene A following perturbation of gene B
Measurement: gene expression by RNA-seq

Increased expression (258):
VWA5B2, PAX3, SLC15A5, DMRTC1B, SIGLEC7, TNFSF10, FLI1, GFI1, SPRR1B, BRINP3, NRROS, KCNJ5, CSTL1, HBA1, FBXL8, ADGRE1, ACTG2, BSND, CELF3, TMEM176A, ZEB2, OR2A42, MILR1, OR10A2, TRPV6,
HAS1, C3orf22, LOC105378220, ITIH2, LVRN, PNLDC1, PMCH, RNASE9, SCIN, FXYD2, IRX4, NRGN, SP6, MRC1, TSHZ1, HPGD, CRH, TTLL8, YY2, TCP11, PTK6, TAS2R13, MPL, BMP5, PTGS1,
MEIOB, AKAP14, PNMA6F, GPAT3, DEFB108B, AANAT, STMN4, SMLR1, MYZAP, C1QTNF9B, C10orf53, SELL, TUBA4B, VSIR, DEPP1, CCDC198, CIMAP1C, NOTCH2NLB, CFAP97D2, TMEM238L, SMIM31, CLEC20A, CPHXL, CBY2, BNIP5,
SPACA9, SOAT2, NPIPB8, GPR85, ATP13A5, DNAI2, ERAS, FAM153A, KLHL34, FABP9, PIGZ, SRL, FAM187B, FOXQ1, PCDHA3, IRF4, CD48, LRRC71, PGLYRP2, EXOC3L1, NPFF, PRR18, C1QL3, TLR5, C1orf162,
C10orf67, CBLN2, SLFN11, C17orf78, KCNS1, DNTT, MUC7, CFAP61, FNDC9, CRYBA4, ZC3H12D, PCDHGB1, FBXO39, TTBK1, ITGAM, DMRT1, TP63, SLC38A3, RORC, VWA7, PCDHGA7, CRYBB2, CXCR2, ADGRA1, NOX1,
LCN1, HMGCS2, HSD17B13, SERINC4, POF1B, CD52, CERS3, EDN2, APOC2, FIBIN, CLEC4A, CTRB1, ITLN1, CCNO, TMPRSS12, CXorf58, SFTA2, TTC22, PAX8, SMPD1, C22orf31, SRD5A2, TRAF3IP3, GOLGA8N, AHSG,
TMEM215, CCDC177, LRRC24, ADCY4, IL10RA, STMND1, AOC3, ADGRF5, DCN, CD8A, NKX6-1, NKX6-2, IL11, KCNA1, DDI1, LDHAL6A, SAP25, H2BC12, ARAP3, BAALC, KLHL2, SLC25A39, TCEAL1, ZNF618, ZFP30,
RAB26, RBX1, PPL, MED12, LTBR, LAIR1, SPEF2, SLC5A11, BMX, STAP2, FLOT1, FER, PIAS4, THRA, RSPH10B2, ASIC3, EBF4, NPNT, SYNE2, ANKRD52, DENND4B, SCML2, C6orf58, TIGD3, TXLNB,
CLHC1, PSMC1, YPEL1, RNASEH2A, RPA3, ZC3H7B, PSMD5, APBB1IP, PCDHB14, PSD2, MRFAP1L1, PORCN, CNTN5, ZMIZ2, RAB18, GRN, DHX8, ACTA2, RAI14, TVP23A, RUSC1, NPFFR2, DHRS2, AP2A1, DUSP6,
ARFIP2, ABI2, TRAF7, ZNF268, LRRC49, ENO2, PRRC1, DAPK1, PLK2, LHFPL4, RNF121, CHSY3, ZNF287, MRPL9, PSMA7, ELK4, VPS51, PTTG1IP, DDX41, ST3GAL1, PPP4C, HSPH1, TNFRSF11A, USP40, ZBTB39,
CLK2, ZNF574, STARD10, UBE2J1, DNAH9, STX19, SLC35A5, VAT1L

Decreased expression (115):
SYPL2, HIGD1B, PLCL1, HAP1, NR2E3, AHSP, TTLL9, ARHGAP9, EPPIN, MROH6, ZMYND12, KCNE4, CLEC6A, CCDC68, LMNTD1, ETV2, MAPK8IP2, MYL3, RBM44, AZU1, LAG3, OR14A16, DPRX, BHLHE40, CRIP2,
SLC46A1, CCDC163, ZC3H12A, LSMEM1, SPHKAP, INSM1, TENT5D, SGPP2, SLC23A1, RAPSN, GOLGA6L7, GMNN, HNRNPDL, EPHA1, IMPDH1, ARL17B, INO80B, CMTM8, USP6, SLC47A1, AGAP4, NDUFAF1, BOLA1, TMEM62, ZNF207,
GPSM1, TXLNA, FAM111A, GLP1R, IQCB1, GLRX3, RNF169, CAV2, TBC1D9, PYY, HSH2D, ADAMTS15, SLC60A1, CCDC194, CLDN1, SIRT6, CCDC73, PCSK4, TRIM46, MZT2B, SMIM10L1, PNISR, SAXO2, C1GALT1C1, CA14,
TIMM29, HAT1, NPW, SPDYE10, C9orf153, ARMCX6, COL16A1, AHI1, TNNI3K, NLRC4, ADAM21, MIF4GD, GPC4, ADGRB3, ZNF212, MACROH2A2, IGSF3, PIERCE2, ARHGEF37, SUZ12, ZNF888, ACP5, CHST9, DIP2B, CDK1,
STK36, CREG1, RPSA, CGN, ZC3H14, POLR2J3, ZMYM6, AP1S1, NOMO2, SNRPN, ZBTB22, REEP4, GRID1, SNW1, TMUB2

Gene list: NUTM2G
NUT family member 2G (NCBI Entrez Gene Database, 441457)
